# CPC002 HCC515 6H-quercetin-10.0

Organism: Homo sapiens
Source: Enrichr library LINCS L1000 Chem Pert
Set type: genes differentially expressed after treatment with a drug or compound
Resource: https://clue.io/

Up-regulated or higher (46):
ADD3, APOC4, ASGR2, ASRGL1, BMP2K, BRCA2, C6orf62, CASKIN2, CD24, CD81, CD86, CDHR1, CEP97, CHRDL1, CLN3, CRB1, DHX9, DLK2, DNAH9, EP300, ERGIC3, ERLIN1, FKBP1A, FOXG1, G6PC2,
GFPT1, GOSR1, HNF4A, HOMER2, KIAA0753, KIR3DL1, LOXL1, NUDT7, PLSCR4, PLXNA1, POP5, PTK2B, RFPL2, SLC38A6, SPPL2B, SRGN, SRPK3, SSTR3, SYNGR3, ZNF783, ZNHIT2

Down-regulated or lower (41):
AKAP13 ATP2A3 ATP2B1 ATP8B2 B4GALT7 BAX CCDC91 CD7 CENPC CETN1 CFLAR CHAC1 COL4A3 COPZ1 DECR2 EML3 GAPDH IGFBP1 IL1R1 INTS9 KCNK5 LMX1B MAP2K2 MEIS3P1 MELK
MOG MTMR7 MYO1F NBR1 NCR3 NOLC1 OR10J1 PAN2 PGAM1 POLR2I PTPRC TAX1BP1 TCP10L ZNF821 ZNF83 ZZEF1
